K562 AURORA A INHIBITOR I 1ΜM 24H
Homo sapiens, Enrichr library Sciplex Drug Perturbation Signatures 2025

Set type: genes differentially expressed after treatment with a drug or compound
Resource: https://jaspar.elixir.no/

Up-regulated or higher (499):
ZNF101 XRN1 CLPTM1 ABL1 ARHGAP17 ERP44 CD63 PTGES2 DMD RANBP10 KPNA3 IQGAP1 AOPEP ZBTB38 TBK1 SLC2A1 WDR43 RNF216 FYN NVL ACTG1 MTMR14 EEA1 TTF1 RBM25
GRAMD1A RHOBTB3 PIAS1 VTI1A INSIG1 AVL9 NTAQ1 ARHGAP18 PTPN4 LOC112694756 CBFA2T3 PITRM1 SLC39A9 SCN9A XPO4 AQR PSMG3 SUMF1 P4HB TCERG1 CENPE MAP3K5 GREB1 NFATC2IP CHCHD2
MGAT5 TGFB1 SLC39A6 PPP3CB STK24 SAMD4A SND1 INVS UTRN HSPG2 ARHGAP24 TCF25 PCNT MUSK NPEPPS PPP4R1 GNB1 RUNX1 UQCRC2 EHD1 ECE1 MAML2 GTF3C1 ERO1B EZH2
CHD1 IGF2BP3 AUNIP CREM CNOT4 FLOT2 YEATS2 CDKAL1 KDM4C TRMT61B OXCT1 SLC11A2 PHF20 SMAP2 CALN1 SMURF2 PTK2 SNCA E2F3 AP3M1 WDR33 ZNF714 ALG5 PACS1 STAU1
COMMD1 COP1 DOCK11 ANKRD26 SLTM GK CAND1 DGCR8 CDK13 CMBL CDC20 KIF2C SERTAD2 PPP2R5C USP14 ZNF521 TM2D1 PDPK1 QPRT USP28 CAMKMT PSMD5 ZNF655 IGF1R SORT1
CRY1 PPIL2 STXBP5 ADAM17 GMPS MYO9B BDP1 FDFT1 YBX3 USO1 ZNF800 CDC27 HS2ST1 ARID1B HNRNPLL NFAT5 HERC4 MACO1 NCOA7 NFIA DHTKD1 ELP4 VPS13B MED15 TNFAIP8
SLC25A13 SIPA1L3 MFSD11 SFSWAP HMBOX1 ACER3 FLNB LMNB1 FARS2 APBA2 PARD6B U2SURP GOT2 DNAH14 GLRX3 PDCD10 KAT2B VWA8 BMP2K LARP1 MPG ZMYM4 NUP107 FNDC3B ACSM3
ELOVL6 SASH1 ACVR2B TENT4A GPR158 SEL1L3 PML MAPK6 KCNQ5 LZIC APLP2 ASPH SQSTM1 GALK2 AFG1L CA8 SMYD4 PDE4A MPC2 HECTD4 PLEKHM2 ORC3 BRIP1 YARS1 RPTOR
VPS41 KATNIP OTUD5 QRSL1 UNK ZNF609 LIN52 DTL DHRS3 GPHN ADNP ST6GAL1 DDI2 PHC3 COLGALT1 SSH2 MAP4K5 MTPN P4HA1 RAP1A TMEM131 SMG7 GALNT2 TTBK2 HSPH1
USP34 NR2C2 PMM2 EP400 STAT3 NCAPD2 AKAP8 KANSL3 TMCO1 LPIN2 STIL SNX6 ATAD3B TGFBR3 ACBD3 SCAF11 FYB1 ALDH1A2 NECTIN2 DYNC1LI1 GMDS NSD2 ST3GAL2 RCOR1 CDK5RAP2
SOAT1 KCNK5 IL12RB2 NEMF LMNA CDK8 SRPK1 DMXL1 TUSC3 SLC18B1 GATAD2B ZNF430 NPRL3 LIN54 PRPF40A PPM1E MLH1 COPA USP9X SBNO1 CFLAR THOC1 RSRP1 TVP23B PPP4R2
GPC6 MPHOSPH8 CFAP161 TAX1BP1 KPNA6 CLCN6 TALDO1 RCC1 CD47 RPS24 SLC71A2 KIF13B MAPK1 PPP1R12B UHRF1 NAA15 CALU MAP3K20 SFMBT2 NETO2 IPO7 AK1 GOLGB1 GNAQ PKD1L2
AARS1 IPO9 UBE2E1 RBMX PDIA6 POLK KRT18 CHPT1 RPL35A NSUN6 LIN9 HUWE1 OSBPL9 PTPN12 FBH1 TMEM192 PRKCA NCAM2 ZNF207 ERBIN ACTR3 ATP11B LIN28B HEATR1 MBNL1
REEP3 MIDN RAB10 SLCO2B1 PIK3C2A FBXO11 CSDE1 PTK7 NAP1L1 USP54 YIF1B NUMB UNC13D RAB6A ITFG1 RIOK3 GDNF SRSF10 MPV17 PHACTR4 ARID1A BSG CLIC4 AFMID NUP153
RLF MAPKAPK2 APBB2 YWHAZ YTHDF2 DOCK2 KANSL1 NSMCE2 RAB14 PRIM1 ST7L MXRA7 FTO HIPK2 TDG DNPEP EPB41L2 RPS6KB1 TTC27 ABHD2 MICU1 PPT1 KIF13A AFF1 TNRC18
NUP98 LATS1 NRBP1 ANKRD28 UBB EIF2S1 MED13 TMEM168 RIPOR3 LTBP1 AGAP1 LRIF1 OSBPL8 SRSF4 CPOX TCF20 UTP20 PTBP1 CYSTM1 UVRAG KDM6A HERC1 RHAG BIRC6 NUFIP2
TAF1D MACF1 CENPK SYNCRIP SCAF8 CPED1 POLR3G EMP2 SYPL1 DIP2A EXT2 GBE1 RSL24D1 DNAJC11 OCIAD1 NARS2 TLK1 MBD4 NRDC MORC3 UBE4B KIAA1958 DOCK9 SECISBP2L CHST11
DYRK1A UBE2K ARL2BP TMEM41B HEATR5B ATAD1 ZNF675 ZNF217 PHACTR2 NLRP1 SEMA3C KDM5B NR3C1 ZMYND8 SHPRH EHBP1 RAD51C WWP1 TASOR ADGRB3 CLNS1A FBXO42 KDM1A MAVS KANSL2
PEDS1 PTRH2 NDE1 PSAT1 LNPK PCDH9 NSRP1 HADHB IARS1 TWSG1 PRKCB SLMAP ANK3 HSP90B1 RFX7 SLC39A11 RSPH3 DLGAP5 CLTA LYPLA1 BCAS3 CMSS1 FANCB EIF1AX CMTR1
WTAP FAM193B TRAK1 PITPNB DHDDS SEC31A TOM1L2 MAN1A1 DCUN1D1 FBXL4 CDH12 KRT8 SYNRG NCOA6 SNAPC1 TAOK3 RRP36 PPM1H BICD1 STX8 BAG2 GLG1 AKR1A1 UBE3C

Down-regulated or lower (499):
FOXP1, ARL15, QKI, IL27RA, VOPP1, EIF4G1, USP4, CLASP2, MAN1A2, NCOA3, GANAB, SMAD3, FNDC3A, ENOSF1, FBXO17, TOP3B, HBZ, VCPIP1, ACIN1, SLC3A2, URI1, LCORL, PRRC2C, ESRRB, VMP1,
MCU, CMPK1, CFAP251, PTPN7, GART, GAPVD1, HBE1, DNAJC7, KCTD3, SEC24D, KIF20B, BICRAL, MASTL, MKI67, ASAP1, ANAPC11, FKBP8, NUCB2, ZNF407, GALNT15, H2AC6, FAM13A, RPS19, UBE2J2, ACO2,
SEPTIN6, TMEM63A, CAPZA1, CSPP1, RNF149, UBE3D, SETX, SREBF2, GPC5, MPHOSPH10, MTFR1, MLLT6, VWDE, ZNF789, PICALM, AGPAT4, ADD1, ACADM, MLXIP, PSMD11, CTSB, DIAPH1, PUS7, SMARCA2, RERE,
HBG2, ABCC1, KAZN, CELF1, RTN4, THRAP3, CMC4, MBD5, RABGAP1, ANAPC7, SNRNP40, AHI1, RAB1A, POLR1A, PNPT1, KHDRBS1, OGDH, DCAKD, NCOR1, HCFC1, MRPL13, SLC35A3, FGF13, SATB2, ZNF326,
TRAPPC8, PRAME, ACACA, CDK17, TRIM24, RPL15, MAGI3, TMEM116, PPARGC1B, BRAF, WAC, MAP2K1, HBG1, PLEC, RPS16, GRB2, UBE2R2, RAB31, TET3, CHD4, ENO1, PHKB, RPL37A, POLR2L, VPS29,
AP2A1, ERGIC1, SMG1, CEP192, KMT2C, GABPB1, RAB7A, LUC7L, DCTN5, TRPS1, RPS21, PAFAH1B2, FRYL, CLTC, TNIK, MECP2, PPM1G, PDLIM5, CSE1L, CDC37, ZFR, LAMP1, SLC20A1, GMCL1, GCN1,
ST8SIA6, RREB1, DHX30, RPL7L1, VPS13A, GFPT1, ZCCHC10, ELOF1, ERC2, MXI1, TK1, DCAF1, USP15, ARID4B, MSH3, PPP6R2, TNRC6B, UPF3A, IDE, ZRANB2, SLC2A3, GNAI3, FYCO1, PPIP5K2, FBXW7,
CMC1, SOX5, PRDX1, GRB10, CCNY, FHIT, HMGA1, FAM133B, MARCHF3, RANBP9, ASH1L, KCTD20, DCHS2, FAF2, WDR4, INTS11, SEC11A, ELF2, FER, KLHDC10, CAPZB, SMC1A, PSMB7, CAPN2, GTF2IRD1,
PLCL1, ZBTB44, HSP90AA1, IRAK1, TAF15, PKM, HM13, ALG8, EXOC4, YDJC, CDK6, ANKRD11, CYREN, USP32, CDC45, SEMA3A, HNRNPU, PARVB, CERS6, STIM1, MARCHF6, GDI2, ARHGAP12, LRP12, COXFA4,
PARD3, FOXK1, ELMOD3, SCAF4, EEF2, RPL19, WWC2, PUM1, BUB1, EML4, WDR44, SLC4A2, RPS6, IMMP2L, H2BC8, PUM3, ANKRD27, STAT5A, ADARB1, TBL1X, MEIS2, ZNF146, DNAJC2, RPS15, KIAA1586,
SETD5, SRRM2, EIF3M, RBL1, RBM39, STEAP1B, CERT1, CPSF1, MPZL1, PDXDC1, SEPTIN9, FAU, AP3S1, BIN3, NEDD4, SRRM1, FBXL13, RPL36, KDM2B, UBE4A, WDFY2, SOS1, KDM5C, RPS2, RTN3,
C2CD2, PUM2, SZRD1, SSBP2, MACC1, ADGRV1, TBC1D32, ZFC3H1, MFSD12, ATP1A4, GYPE, BRD2, ZNF367, TADA2A, ICE1, STIP1, COG7, TMBIM6, ZKSCAN5, RPL29, STAG2, NEMP1, DNM2, LMTK2, SLC25A37,
GOLGA4, GATAD2A, VAPA, AP3B1, TMOD3, PTPN2, SREBF1, MYDGF, EIF3A, KIAA1328, PCSK7, AFG3L2, LBR, ABCF2, NUP93, TPGS2, GSPT1, SYAP1, TAF3, PPP4R3A, SGMS1, APPBP2, RACK1, MAGT1, KRCC1,
SACK1A, CR1L, EIF2B3, LCOR, ATP2A2, AGPAT5, PRKCSH, SLC16A1, SMARCC2, GLO1, NOL10, USP24, RHOA, MYO1D, TFF1, MCM4, NF1, MSN, FAM13B, SLC5A3, CBFA2T2, MAP2K5, CD44, MLEC, VPS72,
WASF2, GPBP1L1, ARFGEF1, PSMB2, PRKRIP1, EPC2, UBAC1, COPS2, SEMA4B, REST, NFE2L2, TTC7B, TMED5, FBXW8, MRTFB, MICAL2, METAP1, CHD7, EIF4G3, NAP1L4, SMIM14, VCL, SLC20A2, MKLN1, FAM178B,
MEF2C, RRM1, ZNF804B, KRT19, KDM4B, CAB39, CARD11, NSD1, ARIH2, CUL3, PSMB3, RORA, ITFG2, PDE8A, NONO, SELENOF, UBAP2, VPS13D, PHF14, NUP43, F2RL3, RPS29, GRIN2D, SMPD4, CDCP1,
FAF1, CMIP, RABGAP1L, MAN2A1, PARN, PSMD12, ZNF148, NALF1, KMT5B, RFC3, RSF1, EXT1, LRP8, CTNNA1, FTH1, NFATC3, SETD2, SDF4, SS18, GATA1, PRMT7, FGGY, TACC1, RHBDD1, CCDC138,
SSBP4, RPL6, RNF168, YTHDF3, PCNX4, MRPL48, EPC1, ITGB3BP, CADM2, STAMBP, CCDC57, USP25, RBM14-RBM4, XRCC4, KIF14, SMARCC1, CTDSPL2, RAB2A, NOL8, CUX1, RAB11FIP1, TNKS, SUPT3H, TMEM87A, ADAMTS14,
RYBP, SLC6A8, EEIG2, DLG1, RAD21, RAD18, NEBL, UBE2O, SMURF1, ADAMTS3, RNF115, RNF157, TRAPPC10, HP1BP3, CNOT10, GABRE, ARCN1, MYO16, CRKL, ARV1, PSME4, SASS6, YWHAB, NMRAL1, CCDC88A,
PCSK6, GNPTAB, RSU1, PTBP3, CNKSR3, SUGP2, ANK1, ILRUN, SEC24B, GNGT1, MYB, H2AZ2, SELENOI, HADHA, SDCCAG8, TGOLN2, PABPC1, IMMT, POM121C, MYO3B, SLC31A1, CREB5, SLC12A2, P3H1
